# CPC006 EFO27 6H-BRD-K28907958-11.1

Organism: Homo sapiens
Source: Enrichr library LINCS L1000 Chem Pert
Set type: genes differentially expressed after treatment with a drug or compound
Resource: https://clue.io/

Up-regulated or higher (74):
WNT6, AKAP6, ITGB4, CD80, ZSCAN18, H2AC11, HLF, CD3G, IFI44L, HADHB, CMPK1, NMT1, ARSD, HLTF, IGFBP2, AUP1, DICER1, CANT1, ITFG2, AKR1C1, ASAP3, ANXA11, KBTBD11, DHRS2, IL27RA,
CCDC91, CNOT3, CPNE6, C6orf62, IGF2R, BEX4, IFNA2, CNTNAP1, AURKA, GDI2, ARID4B, ELK4, CPOX, CMAS, GOLGA2, PPP1R14B, ASGR2, HAB1, CPNE3, NR0B2, NR0B1, PREPL, ICAM3, CSHL1, IGFBP1,
GEMIN4, ANPEP, GPC4, NR3C1, CLOCK, DCSTAMP, ACAT2, ZSWIM1, IL13RA1, GOLGA1, MNAT1, CCHCR1, FZD9, AFF1, ALDOC, CNOT8, H2BC8, CCNA2, CACNB2, NRTN, C5, EDEM3, NOTCH1, FAM120A

Down-regulated or lower (68):
CD47, KHDRBS3, BGN, CADM4, COL4A3, ZC2HC1C, ATP6V0C, ARID4B, DENND1C, ACAA2, ASMTL, ARHGEF2, AKIRIN2-AS1, ITGB5, ADSL, EFHD1, CAPRIN1, ARHGEF10, CA14, ACTG1, HGF, ARHGEF40, BRF2, GSTA1, TRIB3,
PMAIP1, CAMK2B, SORBS3, DEFB1, TFDP1, CYP2D6, GATM, HOXA2, ARHGDIB, GCLC, PLEKHH3, KLHDC8A, KAT7, EGFR, ATXN10, ATP5MJ, AASS, FTSJ1, ILK, AGK, FSD1, ATG12, TMEM109, EIF4G1, PGM5,
WASF3, DNAH9, DAXX, FGL2, AKR1A1, ATP2B1, GPLD1, CHST3, DIMT1, CD84, PRY, CRHR1, ZNF83, ZNF10, OXCT1, KIF2C, CTRB2, FXYD3
